Gene set: CPC009 MCF7 24H-BRD-K95138506-10.0
Species: Homo sapiens
Database: Enrichr library LINCS L1000 Chem Pert
Set type: genes differentially expressed after treatment with a drug or compound
Resource: https://clue.io/

Up-regulated or higher (97):
- ABCA1 (ATP binding cassette subfamily A member 1)
- ACTL6B (actin like 6B)
- ADAM11 (ADAM metallopeptidase domain 11)
- ADH5 (alcohol dehydrogenase 5 (class III), chi polypeptide)
- AKR1C1 (aldo-keto reductase family 1 member C1)
- AMDHD2 (amidohydrolase domain containing 2)
- ANKRD12 (ankyrin repeat domain 12)
- AOX1 (aldehyde oxidase 1)
- APEH (acylaminoacyl-peptide hydrolase)
- APMAP (adipocyte plasma membrane associated protein)
- APOE (apolipoprotein E)
- ARHGAP25 (Rho GTPase activating protein 25)
- ASRGL1 (asparaginase and isoaspartyl peptidase 1)
- ATAD2 (ATPase family AAA domain containing 2)
- ATXN7L1 (ataxin 7 like 1)
- BAG4 (BAG cochaperone 4)
- BIRC2 (baculoviral IAP repeat containing 2)
- BLOC1S1 (biogenesis of lysosomal organelles complex 1 subunit 1)
- BNC2 (basonuclin zinc finger protein 2)
- CACTIN (cactin, spliceosome C complex subunit)
- CASKIN2 (CASK interacting protein 2)
- CBLL1 (Cbl proto-oncogene like 1)
- CD81 (CD81 molecule)
- CD84 (CD84 molecule)
- CD86 (CD86 molecule)
- CD8A (CD8 subunit alpha)
- CDC14B (cell division cycle 14B)
- CDHR1 (cadherin related family member 1)
- CEP76 (centrosomal protein 76)
- CERS4 (ceramide synthase 4)
- CETN3 (centrin 3)
- CFP (complement factor properdin)
- CLN3 (CLN3 lysosomal/endosomal transmembrane protein, battenin)
- CSN3 (casein kappa)
- CUL5 (cullin 5)
- DCK (deoxycytidine kinase)
- DFFB (DNA fragmentation factor subunit beta)
- DGCR6L (DiGeorge syndrome critical region gene 6 like)
- DNAJC22 (DnaJ heat shock protein family (Hsp40) member C22)
- DYNC1LI2 (dynein cytoplasmic 1 light intermediate chain 2)
- EBP (EBP cholestenol delta-isomerase)
- EDA (ectodysplasin A)
- EDAR (ectodysplasin A receptor)
- EP300 (EP300 lysine acetyltransferase)
- ERAP1 (endoplasmic reticulum aminopeptidase 1)
- ERGIC3 (ERGIC and golgi 3)
- ERLIN1 (ER lipid raft associated 1)
- FAH (fumarylacetoacetate hydrolase)
- FAM163A (family with sequence similarity 163 member A)
- FBXO38 (F-box protein 38)
- FERMT2 (FERM domain containing kindlin 2)
- FRS2 (fibroblast growth factor receptor substrate 2)
- FUBP1 (far upstream element binding protein 1)
- GHR (growth hormone receptor)
- GNL3L (G protein nucleolar 3 like)
- GOSR1 (golgi SNAP receptor complex member 1)
- GREM2 (gremlin 2, DAN family BMP antagonist)
- GRM4 (glutamate metabotropic receptor 4)
- GYS1 (glycogen synthase 1)
- HESX1 (HESX homeobox 1)
- HLA-DRA (major histocompatibility complex, class II, DR alpha)
- HSPH1 (heat shock protein family H (Hsp110) member 1)
- IFT122 (intraflagellar transport 122)
- IFT81 (intraflagellar transport 81)
- LIPA (lipase A, lysosomal acid type)
- MELK (maternal embryonic leucine zipper kinase)
- MIA2 (MIA SH3 domain ER export factor 2)
- MMP1 (matrix metallopeptidase 1)
- MROH9 (maestro heat like repeat family member 9)
- MSX1 (msh homeobox 1)
- MYO10 (myosin X)
- NR1H2 (nuclear receptor subfamily 1 group H member 2)
- OGFRL1 (opioid growth factor receptor like 1)
- PDGFRA (platelet derived growth factor receptor alpha)
- PKLR (pyruvate kinase L/R)
- PLCE1 (phospholipase C epsilon 1)
- PPP1R17 (protein phosphatase 1 regulatory subunit 17)
- PROS1 (protein S)
- PTK2B (protein tyrosine kinase 2 beta)
- PTN (pleiotrophin)
- RAD50 (RAD50 double strand break repair protein)
- SLC25A13 (solute carrier family 25 member 13)
- SNCA (synuclein alpha)
- SUGCT (succinyl-CoA:glutarate-CoA transferase)
- SYNGR3 (synaptogyrin 3)
- TEFM (transcription elongation factor, mitochondrial)
- TMEM230 (transmembrane protein 230)
- UTP25 (UTP25 small subunit processome component)
- XK (X-linked Kx blood group antigen, Kell and VPS13A binding protein)
- ZSCAN18 (zinc finger and SCAN domain containing 18)
- ZSCAN2 (zinc finger and SCAN domain containing 2)
- ZSCAN5A (zinc finger and SCAN domain containing 5A)
- ZSWIM1 (zinc finger SWIM-type containing 1)
- ZWILCH (zwilch kinetochore protein)
- ZWINT (ZW10 interacting kinetochore protein)
- ZXDB (zinc finger X-linked duplicated B)
- ZXDC (ZXD family zinc finger C)

Down-regulated or lower (43):
RECK, ZNRF4, CXCR5, NR3C1, DOCK9, ZNF83, ATP6V1D, ZNF839, ALDH7A1, EVL, PPP2R5A, CHP2, CALU, ATP6V0C, CEACAM1, ANXA10, DNTTIP2, MARS1, CCL19, PLEKHH3, DRAM1, POLR1HASP, DUSP4, PTPN21, NRG1,
KNOP1, ZNF821, ITGB4, IL16, ZNF93, ZRSR2, ICAM1, ZNF84, ZNHIT1, FCGR2C, NUS1P3, ZZEF1, LSM14A, BCL6, PXN, ANXA11, MRPS2, ZP2
